# fluocinonide-3757

Organism: Homo sapiens
Source: Harmonizome dataset CMAP Signatures of Differentially Expressed Genes for Small Molecules
Set type: small molecule perturbation
Association: gene-small molecule associations by differential expression of gene following small molecule perturbation
Measurement: gene expression by microarray

Increased expression (100):
- ACE2 (angiotensin converting enzyme 2)
- ACTN2 (actinin alpha 2)
- ADAM22 (ADAM metallopeptidase domain 22)
- ADCK2 (aarF domain containing kinase 2)
- ANGPTL4 (angiopoietin like 4)
- ARID5A (AT-rich interaction domain 5A)
- ARL4D (ARF like GTPase 4D)
- ARPIN (actin related protein 2/3 complex inhibitor)
- ATN1 (atrophin 1)
- ATP2B2 (ATPase plasma membrane Ca2+ transporting 2)
- CABP1 (calcium binding protein 1)
- CACNA1F (calcium voltage-gated channel subunit alpha1 F)
- CACNB1 (calcium voltage-gated channel auxiliary subunit beta 1)
- CAMK2B (calcium/calmodulin dependent protein kinase II beta)
- CASP2 (caspase 2)
- CCL22 (C-C motif chemokine ligand 22)
- CHI3L2 (chitinase 3 like 2)
- CHRNA9 (cholinergic receptor nicotinic alpha 9 subunit)
- CHRNB1 (cholinergic receptor nicotinic beta 1 subunit)
- COLEC10 (collectin subfamily member 10)
- CT62 (cancer/testis associated 62)
- CYP2A6 (cytochrome P450 family 2 subfamily A member 6)
- CYP2C9 (cytochrome P450 family 2 subfamily C member 9)
- CYP3A7 (cytochrome P450 family 3 subfamily A member 7)
- CYRIA (CYFIP related Rac1 interactor A)
- DNAH17 (dynein axonemal heavy chain 17)
- DUSP1 (dual specificity phosphatase 1)
- EMX1 (empty spiracles homeobox 1)
- ERC1 (ELKS/RAB6-interacting/CAST family member 1)
- FAAH (fatty acid amide hydrolase)
- FBXO31 (F-box protein 31)
- FCGR2C (Fc gamma receptor IIc (gene/pseudogene))
- FMNL1 (formin like 1)
- FRMD4B (FERM domain containing 4B)
- GABPB1-IT1 (GABPB1 intronic transcript)
- GADD45GIP1 (GADD45G interacting protein 1)
- GGT1 (gamma-glutamyltransferase 1)
- GHRHR (growth hormone releasing hormone receptor)
- GYG2 (glycogenin 2)
- H6PD (hexose-6-phosphate dehydrogenase/glucose 1-dehydrogenase)
- HDAC11 (histone deacetylase 11)
- HPX (hemopexin)
- HTR2A (5-hydroxytryptamine receptor 2A)
- IGF1 (insulin like growth factor 1)
- IRF4 (interferon regulatory factor 4)
- JADE2 (jade family PHD finger 2)
- KCNA3 (potassium voltage-gated channel subfamily A member 3)
- KIF13A (kinesin family member 13A)
- KLF13 (KLF transcription factor 13)
- KLK1 (kallikrein 1)
- KLK10 (kallikrein related peptidase 10)
- LAIR1 (leukocyte associated immunoglobulin like receptor 1)
- LAMA2 (laminin subunit alpha 2)
- LIMCH1 (LIM and calponin homology domains 1)
- LPA (lipoprotein(a))
- MAGEA5P (MAGE family member A5, pseudogene)
- MATK (megakaryocyte-associated tyrosine kinase)
- MEFV (MEFV innate immunity regulator, pyrin)
- MIER2 (MIER family member 2)
- MMP17 (matrix metallopeptidase 17)
- MMP7 (matrix metallopeptidase 7)
- MRNIP (MRN complex interacting protein)
- MSX2 (msh homeobox 2)
- MUC3B (mucin 3B, cell surface associated)
- MYO9B (myosin IXB)
- NAB2 (NGFI-A binding protein 2)
- NNMT (nicotinamide N-methyltransferase)
- OAS1 (2'-5'-oligoadenylate synthetase 1)
- OXCT2 (3-oxoacid CoA-transferase 2)
- PAWR (pro-apoptotic WT1 regulator)
- PDLIM5 (PDZ and LIM domain 5)
- PER1 (period circadian regulator 1)
- PKD1 (polycystin 1, transient receptor potential channel interacting)
- PLP1 (proteolipid protein 1)
- PREX2 (phosphatidylinositol-3,4,5-trisphosphate dependent Rac exchange factor 2)
- RASA3 (RAS p21 protein activator 3)
- S100A5 (S100 calcium binding protein A5)
- SCNN1A (sodium channel epithelial 1 subunit alpha)
- SLC12A4 (solute carrier family 12 member 4)
- SLCO1C1 (solute carrier organic anion transporter family member 1C1)
- STUM (stum, mechanosensory transduction mediator homolog)
- TACC1 (transforming acidic coiled-coil containing protein 1)
- TBC1D2 (TBC1 domain family member 2)
- TBC1D22B (TBC1 domain family member 22B)
- TBC1D29P (TBC1 domain family member 29, pseudogene)
- TCF15 (transcription factor 15)
- TCF7 (transcription factor 7)
- TESC (tescalcin)
- TGM4 (transglutaminase 4)
- TM4SF4 (transmembrane 4 L six family member 4)
- TMPRSS5 (transmembrane serine protease 5)
- TNS4 (tensin 4)
- TPSAB1 (tryptase alpha/beta 1)
- TSKS (testis specific serine kinase substrate)
- TTC22 (tetratricopeptide repeat domain 22)
- TUBB1 (tubulin beta 1 class VI)
- UAP1L1 (UDP-N-acetylglucosamine pyrophosphorylase 1 like 1)
- UTP14A (UTP14A small subunit processome component)
- UTY (ubiquitously transcribed tetratricopeptide repeat containing, Y-linked)
- ZNF506 (zinc finger protein 506)

Decreased expression (98):
DZANK1, FKRP, TRMT2A, SCNN1B, GMPR, MAP3K7CL, ZNF222, FAAP24, SRD5A3, TRAPPC13, MRM1, RAB3IL1, ZNF286A, LSM14B, CCDC186, METTL25B, EGLN3, OLFML2A, RAC3, RNF19A, BCL2A1, ATG10, SLC4A8, HSPA2, EXOC5,
STK16, DPF3, RUNX1-IT1, DOCK1, CRELD1, ZBTB6, CPSF7, MACO1, IL11RA, TM7SF2, TAF5L, SIRAL2, CLEC2B, DNAH7, CHM, SPIDR, MMP3, OSMR, CD82, ANKRD10, ALDH3A1, DTX2, TMEM156, CYP39A1, PTPRS,
PAQR5, SETD1A, SAMD9, MXD3, PXMP4, SEMA3A, HERC3, PLAAT4, DGCR11, WFDC2, CD70, KDM8, RARS1, TAF15, H2AC4, MCOLN3, WT1-AS, R3HCC1L, NTSR1, SCG2, CCP110, CAPN5, PPP3R1, VEZT, YEATS4,
RPL10L, CD79B, PEX26, LRRC37A4P, PPP6R3, PCOTH, SPSB1, TSPAN2, AP4M1, ZNF480, HDAC9, HIRA, LOC100127972, DNAJC1, MON1B, NPM3, H1-0, GABBR1, LYPD1, ODAD2, TIGD6, LOC202181, SGK2
